Gene list: CRCGN016_MCF10A.WT.HP_24H:M04
Species: Homo sapiens
Database: Harmonizome dataset Carcinogenome Chemical Perturbation Carcinogenicity Signatures
Description: bis(chloromethyl) ether 100.3 um perturbation at 24 h in MCF10A.WT.HP (Carcinogenome)
Set type: small molecule perturbation
Association: gene-small molecule perturbation associations by differential expression of gene following small molecule perturbation
Measurement: gene expression by L1000 assay

Increased expression (8):
STK10 AGR2 SNAP25 ABCB6 CASP7 GRB10 HARS1 TIMM22

Decreased expression (21):
- VAT1 (vesicle amine transport 1)
- GDF15 (growth differentiation factor 15)
- CHIC2 (cysteine rich hydrophobic domain 2)
- C2CD5 (C2 calcium dependent domain containing 5)
- MT1X (metallothionein 1X)
- TM9SF3 (transmembrane 9 superfamily member 3)
- PCCB (propionyl-CoA carboxylase subunit beta)
- SLC7A5 (solute carrier family 7 member 5)
- CRK (CRK proto-oncogene, adaptor protein)
- DNAJC15 (DnaJ heat shock protein family (Hsp40) member C15)
- ANXA2 (annexin A2)
- XPNPEP1 (X-prolyl aminopeptidase 1)
- MS4A3 (membrane spanning 4-domains A3)
- CHRNB1 (cholinergic receptor nicotinic beta 1 subunit)
- EXOC1 (exocyst complex component 1)
- CEBPE (CCAAT enhancer binding protein epsilon)
- NCAPD2 (non-SMC condensin I complex subunit D2)
- SAA4 (serum amyloid A4, constitutive)
- PRSS53 (serine protease 53)
- CD1B (CD1b molecule)
- CD33 (CD33 molecule)
